# CPC006 SKM1 6H-BRD-K28907958-11.1

Organism: Homo sapiens
Source: Enrichr library LINCS L1000 Chem Pert
Set type: genes differentially expressed after treatment with a drug or compound
Resource: https://clue.io/

Up-regulated or higher (158):
AAGAB, ACAA2, ACLY, ACTL7A, ADH5, AIRIM, AKAP13, ALG8, ANK1, AREG, ARID5B, ATAD2, BATF, BCKDK, BCL10, BCL7C, BRD3OS, CALHM2, CALU, CASKIN2, CCKAR, CCND2, CCNE2, CDC20, CDH3,
CDHR1, CEP104, CEP68, CHAC1, CIZ1, CLEC11A, CLIP1, CLU, CMAS, COPS7B, COPZ2, COX7A2, CPD, CRBN, CUL9, CYP2E1, CYP3A43, DAPK1, DCAF11, DKFZP434A062, DLGAP4, DNMT1, DSG2, DTL, DTNA,
DTX2, EAPP, EI24, ENSA, EPHX2, ERLIN1, FBXO7, FBXO9, FZD3, GCLC, GMFB, GRK6, GUF1, HACL2, HAVCR1, HEY1, HOMER2, HTR5A, HUNK, HUS1, ICA1, ID3, ID4, IFNGR1, IFNW1,
IGFALS, IL22RA1, INTS9, IPPK, ITGA7, ITGB3, ITPR1, KCND3, KCNK5, KCNMA1, KDM4A, KLHL20, KLHL27, LAMC3, LEPR, LMO4, LOC145678, LOX, LRPAP1, MAP7, MAPK1IP1L, MIA2, MPP3, MPZL1, MTHFD2,
NAV2, NEMP1, NOX4, NPAS1, NPBWR2, NR0B1, NR0B2, NR2F6, NR3C1, NR4A3, NRP2, NRXN2, NSUN5, NSUN6, NUDT9, P2RY2, PATJ, PDE4DIP, PLCE1, PMP22, PMPCA, PNLIPRP2, PNMA2, POU4F2, PPFIBP1,
PPFIBP2, PPIA, PRKCI, PRPF18, PRR14, PSMB5, RAP2C, SFRP1, SGF29, SMC3, ST3GAL6, SULT1E1, SYNRG, TAF4, TAPBPL, TBC1D1, TCP10L, TCP11L1, TJAP1, TLL2, TNK2, TOX4, TPSB2, TRIM13, USP15,
WASHC3, WASHC4, WFDC8, WNT7A, WSB2, YIPF1, ZBTB24, ZNF10

Down-regulated or lower (85):
ABCF1, ABLIM1, ACOT9, ACRV1, ACVRL1, ADA, ADAMTS2, ADGRB3, AJAP1, AKR1C1, ALDH9A1, ALDOA, AOAH, ARF1, ARHGAP25, ARID3B, ASGR2, ASMT, ATP2A3, ATXN3L, ATXN7L1, B4GALT1, BABAM2, BCAT1, BCLAF1,
BPESC1, BTC, CAPRIN2, CASP6, CCNF, CD24, CD6, CD7, CDH2, CDK10, CEP135, CHAT, CHRNA2, CLEC1B, CNTNAP1, COG7, COL11A1, CPNE6, CREBBP, CYP2A7, CYP3A43, DEPDC5, ECEL1, EGFR, EPB41L1,
ESRP2, ESRRA, ESS2, EXOC3, FGFR2, GABRA4, GALR3, GAR1, GATA3, GRK3, HADHB, HAND2, IFNA2, KCNS3, MELK, NCOA3, NRAS, OPLAH, OXCT1, PPP1R17, PRR15L, RAB3A, RC3H2, RUVBL1, RXYLT1,
SERPINA6, SESN1, SMNDC1, SPEN, STAT5B, TGFBR2, TNFRSF4, WASF3, ZNF821, ZNF862
